Organism: Mus musculus
Source: Enrichr library RNAseq Automatic GEO Signatures Mouse
Set type: genes differentially expressed between conditions of a GEO RNA-seq study

Up-regulated or higher (250):
Clu, Neil3, Gm13889, Usp29, Chst3, Nav3, Srcin1, Lgr6, Nudt6, Ttc7, Crim1, Scube2, Inpp5f, Col24a1, Baz1a, Gprasp3, B3galt1, Pax3, Robo2, Cacna1e, Rrm2, Adgrg2, Gm17081, Sbk2, Pkd1,
Ezr, Spp1, Rrad, Plxna2, Or51ab3, Mthfs, Frmd4a, Dchs1, Col1a1, Gm13899, Mndal, Tubb6, Lrrc8d, Necab1, Alox15, Mfhas1, Abca8b, Map1a, Col15a1, Aldh1l2, Ssc5d, Tnfrsf11a, Myh9, Rbm4b, Psmb11,
Atf3, Rab11fip4, Tpk1, Tnfaip2, Cux2, Dpp10, Med12l, Gm43960, Shc4, Mkx, Impdh1, Ms4a4b, Zan, Macf1, Spata31f3, Parva, Hspg2, Gpam, Arhgef40, Isyna1, BC094916, Dusp10, Gabrd, Aldh18a1, Nrxn2,
Itpr3, Chad, Gm31520, Zim1, Ptprf, Wasf2, Nsf, Gm5859, GM20390, Zfp248, Prx, Pclaf, Shroom2, Dio2, Nxpe3, Gm2163, Plxna4, Cnot6, Rcan1, Prg4, Rap1gap2, Nek8, Dpysl3, Ccnd1, Plcl1,
Papln, Otud1, Aig1, Mapkbp1, Tiam2, Gpat2, Adamtsl3, Dnajb13, Ifi203, Angptl1, Thbs1, Rdh16, Dlx6, Zkscan2, Grk4, RP23-221P20.2, Zfp366, Nmrk2, Gm6211, Mthfd1l, Cybrd1, Lrrk1, Gm8797, Tmtc2, Hspb1,
Cyp4f39, Kif1a, Prex1, Dock10, Tnfrsf19, Tns3, Mccc1, Krt222, Rab39a, Slc6a17, Col22a1, Gm9978, Serpini1, Map2, Kpna2rt, Mtss1, Cdk6, Gm8956, Gm7887, Hmcn1, Ubb-ps, Srxn1, Elk3, Dkk3, Snrpn,
Fras1, Cdk14, S100a3, Xpnpep2, Slco2a1, Ankrd1, Kera, Mrc2, Cd44, Adgrg1, Eif2ak2, Dapp1, C920009B18Rik, Ngfr, Rapgef4, Tcim, Rasgef1b, Adcy7, Mical3, Megf8, Rabgap1l, Iqgap1, Adcy10, Ccl21a, F2rl1,
Chka, Lair1, Thsd7b, Gm10600, Dcbld2, Ino80d, Mki67, Ckap4, Mustn1, S100a4, Reln, Hspa1a, Ltbp4, Kank4, Rpap3-ps2, Osbpl3, Plxnb2, GM10800, Ror1, AC132444.6, 4930578G10Rik, Ltbp1, Tmem132c, Pdxk, Phxr4,
Pkib, Atp13a5, Ptprs, Brwd3, Akap5, Egln3, Klf5, Pkhd1l1, Rftn1, Rap1gap, Inf2, H2-T27, Caps2, Shank3, Ptpn14, Tmem8b, 9930111J21Rik2, Gm13301, Zfp697, Fndc3b, Plin2, Kcnn3, Hspa1b, Itgb6, GM9864,
Ypel1, Cchcr1, Gm8325, Rabep2, Ano4, Gabbr1, Gm37515, Fgfbp1, Fxyd5, Shisa3, Rdh1, Rimbp2, A730049H05Rik, Specc1, Gm44289, Sgsm1, Vit, Lima1, Plekha4, Gm18451, Arhgef18, Bgn, Runx1, Ly6h, Map1b

Down-regulated or lower (250):
H4c18, Tmod4, Mup11, Rpl36a-ps2, Rchy1, Gm16867, Cfd, Macrod2, Wls, Gm10705, Hoxd4, Ssr4, C1qtnf12, Ubb, Tmem132b, Tfcp2l1, Atp2c1, Gm10123, Tfdp2, Rab7, Tm2d1, Dtna, Commd8, GM21967, RP23-220F20.2,
Kcnf1, Slc8a1, Ppp1r3c, Bbln, Dusp14, Sox4, Mettl21e, Acd, Gm15725, H3c6, Skic3, Rex1bd, Orm1, Ddx20, Gm4332, Zfp51, Aox3, Thnsl2, Vbp1, Wbp1l, Prrg1, Gm10297, Wdr43, Znhit3, Vmp1,
Pnpla3, C130074G19Rik, Galnt16, Tecr, Ccdc126, Bscl2, Art3, Zfp112, Cetn2, Rpl22l1, Nudcd3, Trim63, Zfp1, Fkbp5, Paics, Rps27, Fbxo32, Iftap, Sra1, Eif4ebp1, Slc38a4, Gm38158, Fau, Hacd2, Inmt,
Det1, Rsrp1, Trappc2, Thrb, Hint3, Lipo3, Ccdc71l, Hfe, Epb41l5, Apoc1, Pfdn1, Tmem267, Commd5, Eif3e, Zdhhc3, Cidec, St7l, Zfp273, Sdhaf3, Amhr2, Trappc2b, Heph, Gtf3a, Tprg1l, Pdcd5-ps,
Nt5c3, St6galnac6, Trf, Pole4, Stbd1, Msantd5f9, Npc1, Vps41, Esr1, Ccl28, Rpl24, Cnot2, Amd2, H2ac25, Slc30a4, Glod4, H4c4, Ptger3, Sgk1, Cep19, Mphosph10, Arfgap2, Tzmp1, Lep, Nudt16l1,
Cited2, Ca3, Cnep1r1, Tdrp, Rps20, Mup10, Pknox2, Slc43a1, 1700025G04Rik, Rps15a, Tmem140, Exph5, Anapc16, Zfp180, Kpna2, Mlf1, Selenos, Cks1b, Asb5, Glmn, Lyz1, Zbtb35, Eif2s3x, Toe1, Mab21l1,
Bmal1, Elob, Setmar, Ppp1ccb, Hoxd8, Maob, Scd1, Gck, Rpl15, Dcaf4, Fnta, Tsr1, Ppil3, Phf5a, Nudt12, 4930453N24Rik, Scn7a, Rxylt1, Tlr5, Rpl9, Zfp943, Ccdc57, Tsn, GM20388, Dars1,
Mtln, Psenen, H4c3, Tmem42, Zfp867, Ostn, Tmem69, Rpl10a-ps1, Apoo, Romo1, Neurl2, Sim2, Copz1, Farsb, Mrpl32, Nr1h3, Enox2, Slco2b1, Ctxn3, Igfbp3, Gemin7, 4921524J17Rik, Asb11, Rpl37, Phospho2,
Timm13, Ddx49, Uxs1, Tle4, Cript, Ggt5, Rpl34, Cyp2e1, Klf10, Pla2g5, Ccz1, Lrtm1, Polr3k, Dpep1, Zfp598, Ccdc43, Pde7a, Mup18, Mmp9, Smarca1, Ces1d, Phtf2, Immp1l, Map2k4, Tmem147,
Ltap1, Kcnj12, Ten1, Cimap1d, Mcts1, Rpl6, Procr, Sertad3, Mob4, Mkks, Ankrd9, Ndufaf5, Nfil3, Tmem192, Atg101, Plp2, Clec2d, Rap1gds1, Lrrc58, H4c16, B3gat3, Npr3, Bambi, Vgll4, Tm2d2

Set: Eralpha Action Critical Dynamics GSE103722 1
Study: GSE103722
